Organism: Homo sapiens
Source: Harmonizome dataset LINCS L1000 CMAP Signatures of Differentially Expressed Genes for Small Molecules
Set type: small molecule perturbation
Association: gene-small molecule associations by differential expression of gene following small molecule perturbation
Measurement: gene expression by L1000 assay

Increased expression (112):
- 1060P11.3
- ABCA1 (ATP binding cassette subfamily A member 1)
- AHNAK2 (AHNAK nucleoprotein 2)
- AKR1C3 (aldo-keto reductase family 1 member C3)
- AMIGO2 (adhesion molecule with Ig like domain 2)
- ANXA1 (annexin A1)
- AOX1 (aldehyde oxidase 1)
- APOD (apolipoprotein D)
- AREG (amphiregulin)
- ATP2B1 (ATPase plasma membrane Ca2+ transporting 1)
- BTG1 (BTG anti-proliferation factor 1)
- C3 (complement C3)
- CD24 (CD24 molecule)
- CD44 (CD44 molecule (IN blood group))
- CD55 (CD55 molecule (Cromer blood group))
- CFD (complement factor D)
- CHIC2 (cysteine rich hydrophobic domain 2)
- CRABP1 (cellular retinoic acid binding protein 1)
- CST1 (cystatin SN)
- CST4 (cystatin S)
- DARS1 (aspartyl-tRNA synthetase 1)
- DHRS7 (dehydrogenase/reductase 7)
- DIAPH2 (diaphanous related formin 2)
- DKK1 (dickkopf Wnt signaling pathway inhibitor 1)
- DNAJB2 (DnaJ heat shock protein family (Hsp40) member B2)
- DSG2 (desmoglein 2)
- DUSP1 (dual specificity phosphatase 1)
- DUSP4 (dual specificity phosphatase 4)
- EFNA1 (ephrin A1)
- EGFR (epidermal growth factor receptor)
- EIF2S3 (eukaryotic translation initiation factor 2 subunit gamma)
- EIF5 (eukaryotic translation initiation factor 5)
- ETS1 (ETS proto-oncogene 1, transcription factor)
- FOXO1 (forkhead box O1)
- FTH1 (ferritin heavy chain 1)
- FXR1 (FMR1 autosomal homolog 1)
- GABARAPL1 (GABA type A receptor associated protein like 1)
- GABRP (gamma-aminobutyric acid type A receptor subunit pi)
- GADD45B (growth arrest and DNA damage inducible beta)
- GOLGA8A (golgin A8 family member A)
- HBP1 (HMG-box transcription factor 1)
- HDAC9 (histone deacetylase 9)
- HES1 (hes family bHLH transcription factor 1)
- HMGA2 (high mobility group AT-hook 2)
- HOMER2 (homer scaffold protein 2)
- IDS (iduronate 2-sulfatase)
- IGFBP6 (insulin like growth factor binding protein 6)
- IGFBP7 (insulin like growth factor binding protein 7)
- IL1B (interleukin 1 beta)
- INPP4B (inositol polyphosphate-4-phosphatase type II B)
- IRS1 (insulin receptor substrate 1)
- IRS2 (insulin receptor substrate 2)
- ISG20 (interferon stimulated exonuclease gene 20)
- KAT6B (lysine acetyltransferase 6B)
- KCNN4 (potassium calcium-activated channel subfamily N member 4)
- KLF7 (KLF transcription factor 7)
- KRT17 (keratin 17)
- KYNU (kynureninase)
- LAMA3 (laminin subunit alpha 3)
- LAMC2 (laminin subunit gamma 2)
- LAMP2 (lysosome associated membrane protein 2)
- LANCL2 (LanC like glutathione S-transferase 2)
- LETMD1 (LETM1 domain containing 1)
- LGALS3 (galectin 3)
- LTF (lactotransferrin)
- MARCKS (myristoylated alanine rich protein kinase C substrate)
- MME (membrane metalloendopeptidase)
- MYC (MYC proto-oncogene, bHLH transcription factor)
- N4BP2L2 (NEDD4 binding protein 2 like 2)
- NDRG1 (N-myc downstream regulated 1)
- OLFM4 (olfactomedin 4)
- PAN2 (poly(A) specific ribonuclease subunit PAN2)
- PARP6 (poly(ADP-ribose) polymerase family member 6)
- PCM1 (pericentriolar material 1)
- PLCB4 (phospholipase C beta 4)
- PPP1R15A (protein phosphatase 1 regulatory subunit 15A)
- PPP2R5A (protein phosphatase 2 regulatory subunit B'alpha)
- PROM1 (prominin 1)
- PSD3 (pleckstrin and Sec7 domain containing 3)
- PTHLH (parathyroid hormone like hormone)
- RAB3GAP2 (RAB3 GTPase activating non-catalytic protein subunit 2)
- RAP1GAP2 (RAP1 GTPase activating protein 2)
- RARRES1 (retinoic acid receptor responder 1)
- RB1CC1 (RB1 inducible coiled-coil 1)
- RBM34 (RNA binding motif protein 34)
- REG1A (regenerating family member 1 alpha)
- RELB (RELB proto-oncogene, NF-kB subunit)
- RIOK3 (RIO kinase 3)
- RND3 (Rho family GTPase 3)
- RPS17 (ribosomal protein S17)
- SAT1 (spermidine/spermine N1-acetyltransferase 1)
- SERINC1 (serine incorporator 1)
- SERPINA1 (serpin family A member 1)
- SERPINA3 (serpin family A member 3)
- SLC30A1 (solute carrier family 30 member 1)
- SLC31A2 (solute carrier family 31 member 2)
- SLCO3A1 (solute carrier organic anion transporter family member 3A1)
- SNHG32 (small nucleolar RNA host gene 32)
- SOD2 (superoxide dismutase 2)
- SOX4 (SRY-box transcription factor 4)
- SQSTM1 (sequestosome 1)
- STAG2 (STAG2 cohesin complex component)
- STC1 (stanniocalcin 1)
- SWAP70 (switching B cell complex subunit SWAP70)
- TFE3 (transcription factor binding to IGHM enhancer 3)
- TFPI2 (tissue factor pathway inhibitor 2)
- TM4SF1 (transmembrane 4 L six family member 1)
- TNXB (tenascin XB)
- TRD (T cell receptor delta locus)
- TSC22D3 (TSC22 domain family member 3)
- TTC17 (tetratricopeptide repeat domain 17)
- UFM1 (ubiquitin fold modifier 1)

Decreased expression (92):
- RRM2 (ribonucleotide reductase regulatory subunit M2)
- SKP2 (S-phase kinase associated protein 2)
- NNMT (nicotinamide N-methyltransferase)
- CCNE2 (cyclin E2)
- ICMT (isoprenylcysteine carboxyl methyltransferase)
- B3GALNT1 (beta-1,3-N-acetylgalactosaminyltransferase 1 (Globoside blood group))
- GINS1 (GINS complex subunit 1)
- TFDP1 (transcription factor Dp-1)
- LIG1 (DNA ligase 1)
- COL1A1 (collagen type I alpha 1 chain)
- EBP (EBP cholestenol delta-isomerase)
- PSMD1 (proteasome 26S subunit, non-ATPase 1)
- FEN1 (flap structure-specific endonuclease 1)
- LMNB1 (lamin B1)
- DHCR24 (24-dehydrocholesterol reductase)
- HSPB1 (heat shock protein family B (small) member 1)
- IGLV2-23 (immunoglobulin lambda variable 2-23)
- GPX3 (glutathione peroxidase 3)
- RAD51C (RAD51 paralog C)
- ACAT2 (acetyl-CoA acetyltransferase 2)
- KIF20A (kinesin family member 20A)
- POLR3B (RNA polymerase III subunit B)
- ENDOD1 (endonuclease domain containing 1)
- MLANA (melan-A)
- PHGDH (phosphoglycerate dehydrogenase)
- CCNA2 (cyclin A2)
- TMPO (thymopoietin)
- RPS11 (ribosomal protein S11)
- ME1 (malic enzyme 1)
- ATAD2 (ATPase family AAA domain containing 2)
- MELK (maternal embryonic leucine zipper kinase)
- SFN (stratifin)
- FADS1 (fatty acid desaturase 1)
- ARG2 (arginase 2)
- INSIG1 (insulin induced gene 1)
- SCD (stearoyl-CoA desaturase)
- CNN3 (calponin 3)
- TSPAN8 (tetraspanin 8)
- SQLE (squalene epoxidase)
- SKIC8 (SKI8 subunit of superkiller complex)
- MCM10 (minichromosome maintenance 10 replication initiation factor)
- FDPS (farnesyl diphosphate synthase)
- LDLR (low density lipoprotein receptor)
- DNAJB1 (DnaJ heat shock protein family (Hsp40) member B1)
- CDC7 (cell division cycle 7)
- PCLAF (PCNA clamp associated factor)
- CRELD2 (CRELD disulfide isomerase 2)
- IDI1 (isopentenyl-diphosphate delta isomerase 1)
- PRKAR2B (protein kinase cAMP-dependent type II regulatory subunit beta)
- RHOB (ras homolog family member B)
- TK1 (thymidine kinase 1)
- DDIT4 (DNA damage inducible transcript 4)
- ENO1 (enolase 1)
- DHCR7 (7-dehydrocholesterol reductase)
- MYCBP (MYC binding protein)
- STMN1 (stathmin 1)
- SPC25 (SPC25 component of NDC80 kinetochore complex)
- TPX2 (TPX2 microtubule nucleation factor)
- CIT (citron rho-interacting serine/threonine kinase)
- GYS1 (glycogen synthase 1)
- CCNE1 (cyclin E1)
- LOXL1 (lysyl oxidase like 1)
- PBK (PDZ binding kinase)
- PPP1R3C (protein phosphatase 1 regulatory subunit 3C)
- LSS (lanosterol synthase)
- APOBEC3B (apolipoprotein B mRNA editing enzyme catalytic subunit 3B)
- HMGCS1 (3-hydroxy-3-methylglutaryl-CoA synthase 1)
- GOLM1 (golgi membrane protein 1)
- EMP2 (epithelial membrane protein 2)
- FASN (fatty acid synthase)
- STUB1 (STIP1 homology and U-box containing protein 1)
- SPINK5 (serine peptidase inhibitor Kazal type 5)
- NCAPG2 (non-SMC condensin II complex subunit G2)
- IGL (immunoglobulin lambda locus)
- TIMELESS (timeless circadian regulator)
- GINS2 (GINS complex subunit 2)
- B3GNT1
- KPNA2 (karyopherin subunit alpha 2)
- SORD (sorbitol dehydrogenase)
- CDC25A (cell division cycle 25A)
- BIRC5 (baculoviral IAP repeat containing 5)
- MAGED1 (MAGE family member D1)
- MSMO1 (methylsterol monooxygenase 1)
- HMGCR (3-hydroxy-3-methylglutaryl-CoA reductase)
- MCAM (melanoma cell adhesion molecule)
- ACSL1 (acyl-CoA synthetase long chain family member 1)
- UNC13B (unc-13 homolog B)
- ADI1 (acireductone dioxygenase 1)
- HSPA8 (heat shock protein family A (Hsp70) member 8)
- FDFT1 (farnesyl-diphosphate farnesyltransferase 1)
- CDH1 (cadherin 1)
- HSPA1A (heat shock protein family A (Hsp70) member 1A)

Gene list: BRD-K72636697_QL-X-138_HME1_24_h_1.11_um
